Set: Live Erythroblasts Trcn0000162889 Slc25A39 GSE94963 1
Species: Homo sapiens
Database: Enrichr library RNAseq Automatic GEO Signatures Human
Study: GSE94963
Set type: genes differentially expressed between conditions of a GEO RNA-seq study

Up-regulated or higher (250):
ABHD14B, ABHD2, ABO, AC083899.3, AGPAT5, AGTR1, AKAP11, ALDH16A1, ALDH18A1, ALG8, AMMECR1, ANGEL1, ANKRD12, ANKRD36BP2, ANKS1A, ANXA11, ARK2N, ASMTL, ATL2, ATP11A, ATP11B, ATP13A3, AXL, BCAR1, BORCS5,
CA1, CACNA2D2, CAMKMT, CANX, CAPRIN2, CAPS2, CAT, CCDC169, CCDC6, CCNC, CCZ1, CD151, CD59, CDC42BPA, CEACAM22P, CENPBD2P, CEP164, CERKL, CFAP69, CHD6, CLTCL1, CPB1, CPNE1, CPOX, CRPPA,
CSNK2A1, CTNND1, CXADR, CYB5R5, CYBRD1, CYP4V2, DAAM1, DARS1, DDX1, DDX18, DMXL1, DNAH14, DNAH6, DNAJC10, DNM1P47, DNPH1, DPPA4, DSTYK, DTD2, DUT, DYNC2LI1, EEF2K, EIF4B, EIF4G3, EIF5A,
EMC1, ETS2, EXD2, FAM111B, FCRL5, FNBP1L, FZD7, G3BP1, GAN, GBF1, GET4, GNE, GOLGA3, GPX1, GTF2H2, GTF2I, GTF3C4, HBS1L, HEATR1, HHLA1, HLA-V, HSD17B10, HSD3B7, HTN3, HYI,
INTU, ITGA4, JAK2, KIAA1328, KLHL18, KLHL2, LETM1, LGALS3, LRRC75A, MAGT1, MALT1, MANBA, MAP2K2, MAPK1, MAPKAPK5, MARCHF5, MDN1, METTL8, MINPP1, MLF1, MRPS30, MTG1, MTR, MYO18A, NBEA,
NCKAP1L, NCLN, NCOA1, NEDD4L, NFE2L3, NOL7, NOMO1, NOPCHAP1, NR6A1, NTN1, NUDT12, NUDT21, ODC1, OR10Z1, PAK1IP1, PAN3, PARP15, PCNX1, PDCD5, PDE4DIP, PDLIM5, PDZD8, PEAR1, PER3, PGRMC2,
PI4K2B, PISD, PLD6, PLXNA2, PNPLA4, PPIP5K2, PRCP, PRDM11, PRKD1, PRMT3, PRRC1, PTGDS, PTPN7, QSOX2, RAB40C, RAB8B, RALGPS2, RANBP17, RASGRP1, RCL1, RIMS3, RP11-226E21.4, RP11-456P18.2, RP11-526A4.1, RP11-64D22.1,
RP11-9J18.1, RPL12, RPL23A, RPRD1B, RSAD1, SCD5, SCN9A, SH3BGRL, SLC22A16, SLC66A2, SLC6A19, SLC6A8, SMARCA5, SMOX, SNTB1, SOD2, SPATA6L, SPTLC2, SQOR, STK36, STRIP2, STRN, SUSD1, SYNCRIP, SYT15,
SZT2, TAC3, TAF1B, TAFA2, TAGLN, TAS2R18P, TAS2R30, TAS2R46, TBC1D23, TBC1D32, TBC1D5, TEC, TMEM70, TMEM87B, TMX4, TNFAIP8, TPM1, TPTEP1, TRIM33, TRIM6, TRUB1, TSLIG3B, TTC3, TTN, TUT4,
TXK, UBE2Q2, UCP2, UGCG, UNC13B, URB1, URB2, VAPA, WASHC2C, WBP1L, WDR41, WDR43, WDR75, XAF1, XPO4, XRRA1, YES1, YWHAQ, ZBTB37, ZDBF2, ZNF215, ZNF407, ZNF551, ZNF660, ZNF772

Down-regulated or lower (250):
ABHD3, AC104389.2, ACADVL, ACTR8, ANOS1, APOBEC3G, APOL3, ARL4C, ARL5B, ASH2L, ATF3, ATG4A, ATP1B3, ATP6V1E1, ATP8A1, BCL6, BEST1, BOLA1, BRD8, BTN2A2, CABLES2, CACNA1H, CACYBP, CBX7, CCDC144A,
CCND3, CCNL1, CCT2, CDC25C, CDKN2AIP, CHAF1A, CHD1, CHORDC1, CLSPN, CNRIP1, COL5A2, CTH, CTSL, CXCL8, DDB2, DDIT3, DDX11, DGKH, DMTN, DNAJC21, DPM2, DUSP1, DUSP10, EHBP1L1, EIF1AY,
EMB, ENO2, EPSTI1, EREG, FAHD1, FAM20B, FBXO43, FMR1, FO538757.1, FOS, FOSB, FOSL1, FRG1, FTH1, FTL, FTSJ3, FZD1, GBP4, GDF15, GLUL, GNG5, GPLD1, GPR146, GPR176, H1-12P,
H1-2, H1-3, H2AC11, H2AC13, H2AC14, H2AC17, H2AC4, H2AC6, H2AC8, H2BC10, H2BC13, H2BC14, H2BC15, H2BC17, H2BC20P, H2BC21, H2BC3, H2BC5, H2BC6, H2BC7, H2BC8, H2BC9, H3-3B, H3C1, H3C2,
H3C3, H3C7, H3C8, H4C1, H4C10P, H4C15, H4C2, H4C5, H4C9, HDAC5, HEXIM1, HNRNPA2B1, HNRNPH1, HPF1, IER2, IFIH1, IFIT2, IFIT3, IPO5P1, IRF1, JARID2, JUN, JUND, KBTBD6, KCNN4,
KLF10, KLF6, KLF9, KLHDC8B, KLHL21, KLHL24, KNTC1, LAMTOR5, LMOD1, LOC102724560, LRRFIP1P1, LYZ, MAFG, MAT2A, MBD4, MBNL2, MFAP3L, MICB, MIMS2, MOV10, MYNN, N4BP2L1, NAPB, NASP, NDUFA3,
NDUFA6, NDUFS4, NFKBIA, NMI, NSA2, OARD1, OFD1, OPTN, OTUD6B, PARP14, PARP8, PCF11, PFDN4, PIK3IP1, PMAIP1, PNRC1, POLR2J3, PPM1N, PPP1R10, PSMB10, PSME1, PSME2, PSMG3, PTTG1IP, RAP1GAP,
RASA4, RHOB, RHOF, RMC1, RNF14, RP1-34B20.21, RP11-219A15.1, RP11-420K14.3, RP11-673D15.9, RPL13P12, RPL26, RPL36, RPL37, RPL41, RPS15A, RPS21, RPS24, RPS25, RPS4Y1, RRP7A, SAT1, SCUBE1, SDHAP1, SEPTIN6, SERF2,
SGIP1, SH3BGRL2, SHLD1, SKAP2, SLC16A6, SLC38A2, SLTM, SNRPA1, SNX22, SPESP1, SPG7, SPIN2B, SRP14, STIM2, STMN1, SYNJ2BP, TAP2, TBCC, TGIF1, THRA, TMEM14C, TMEM184A, TMEM217, TMSB4Y, TRIM5,
TRPC3, TSC22D3, TSPAN13, TUBG2, TXNIP, TXNRD1, U91328.2, UBE2F, UBL4A, USP32P1, VWA8, WIPI1, WSB1, YPEL4, ZBTB10, ZFY, ZGRF1, ZNF273, ZNF415, ZNF418, ZNF462, ZNF493, ZNF706, ZNF833P, ZSCAN12
